Organism: Homo sapiens
Source: Harmonizome dataset LINCS L1000 CMAP Signatures of Differentially Expressed Genes for Small Molecules
Set type: small molecule perturbation
Association: gene-small molecule associations by differential expression of gene following small molecule perturbation
Measurement: gene expression by L1000 assay

Increased expression (44):
1060P11.3, ADGRE5, ASNS, ATXN1, CCR7, CD24, CDH11, CEP57, CLEC2B, COL9A3, DAPK1, DDIT4, FCGBP, GNLY, HLA-DQA1, IGFBP3, IL1R2, MYO5C, NKG7, PCK2, PHGDH, PHLDA1, PLPP3, PRF1, PRUNE2,
PSAT1, PSPH, PXDN, RAMP1, SGPP1, SHB, SHMT2, SLC7A11, SMC1A, SNAI2, SOCS1, STC2, TGFBR2, TMEM47, TRIB3, TSC22D3, VEGFA, XCL1, YARS1

Decreased expression (48):
- ARPC1A (actin related protein 2/3 complex subunit 1A)
- BEX1 (brain expressed X-linked 1)
- BEX4 (brain expressed X-linked 4)
- BST2 (bone marrow stromal cell antigen 2)
- CD36 (CD36 molecule (CD36 blood group))
- CEP15 (centrosomal protein 15)
- CLIC5 (CLIC family member 5)
- CLU (clusterin)
- CRABP2 (cellular retinoic acid binding protein 2)
- CST3 (cystatin C)
- CTSG (cathepsin G)
- DCN (decorin)
- DNAJB1 (DnaJ heat shock protein family (Hsp40) member B1)
- DSTN (destrin, actin depolymerizing factor)
- DUSP5 (dual specificity phosphatase 5)
- FIS1 (fission, mitochondrial 1)
- GNAS (GNAS complex locus)
- GRSF1 (G-rich RNA sequence binding factor 1)
- HSP90AB1 (heat shock protein 90 alpha family class B member 1)
- HSPA1A (heat shock protein family A (Hsp70) member 1A)
- HSPA8 (heat shock protein family A (Hsp70) member 8)
- IFI44L (interferon induced protein 44 like)
- IGL (immunoglobulin lambda locus)
- INSIG1 (insulin induced gene 1)
- IRS2 (insulin receptor substrate 2)
- JCHAIN (joining chain of multimeric IgA and IgM)
- KRT7 (keratin 7)
- LMO2 (LIM domain only 2)
- MS4A3 (membrane spanning 4-domains A3)
- MSLN (mesothelin)
- MSMO1 (methylsterol monooxygenase 1)
- NPC2 (NPC intracellular cholesterol transporter 2)
- PLAC8 (placenta associated 8)
- PRAME (PRAME nuclear receptor transcriptional regulator)
- PTMA (prothymosin alpha)
- PTX3 (pentraxin 3)
- PVALB (parvalbumin)
- RNASE2 (ribonuclease A family member 2)
- RPN2 (ribophorin II)
- RPS6 (ribosomal protein S6)
- SLC75A1 (solute carrier family 75 member 1)
- SQLE (squalene epoxidase)
- TCEAL9 (transcription elongation factor A like 9)
- TES (testin LIM domain protein)
- TM4SF1 (transmembrane 4 L six family member 1)
- TNFSF10 (TNF superfamily member 10)
- UBE3C (ubiquitin protein ligase E3C)
- ZDHHC6 (zDHHC palmitoyltransferase 6)

Gene list: BRD-K01121114_AT-MLPCN CSC-006_U937_6.0_h_10.0_um
